GSE140066 2 V 3 METHOTREXATE HUMAN
Homo sapiens, Enrichr library RummaGEO DrugPerturbations 2025

Study: GSE140066
Set type: genes differentially expressed after treatment with a drug or compound
Resource: https://rummageo.com/

Up-regulated or higher (6):
MEIOB, HAND1, MKX, P2RY13, CACNA2D1, CDH19

Down-regulated or lower (9):
CAPNS2 FOLR2 S100Z DMGDH IFNE PTPRN KLHL4 VSTM4 TRPM3
